Gene list: Huntington's (Grade 3) BA4 (Motor Cortex) Grade 3 GSE79666
Species: Homo sapiens
Database: Enrichr library RNA-Seq Disease Gene and Drug Signatures from GEO
Study: GSE79666
Set type: genes differentially expressed between conditions of a GEO RNA-seq study
Resource: http://www.ncbi.nlm.nih.gov/geo/

Up-regulated or higher (496):
BSG, IRAG1, AMD1, SLC38A2, MYORG, ARHGEF12, KMT2C, RGCC, ELAVL3, ADCYAP1R1, MYO10, MRAS, ZMIZ1, RHOBTB3, RPS17, SKI, RBM5, GTF2IP1, FGFR3, FMNL2, ALDH4A1, PSD2, HSPA1A, PLEKHH1, MSI2,
PHLDB1, SLCO1A2, HPCAL1, RBM39, CELF2, MTRNR2L8, PAPOLA, KIF5A, MTRNR2L11, RSRP1, MT-ND4L, PABPN1, KLHL21, KLF9, CLU, CPE, SERPINE2, LRIG1, MGRN1, NUMA1, GJB6, ZNF638, FOXO4, MTCL2, CTNNB1,
DYNC1LI2, GPT2, HEPACAM, BCAS1, MT-CO1, DOCK5, MAP4, ACTB, CSRP1, LIMCH1, SIK3, RAPGEFL1, SIPA1L1, TSC22D3, WSB1, AIDA, PAQR8, RPL7, HBA2, ISLR2, ATP1B2, PRICKLE2, TPP1, PIP4K2A, LY6H,
PLXNB1, DDIT4, MET, KCND3, STIP1, SORT1, RAPGEF2, LRPAP1, NACA, KIAA0930, RBM6, PPP1R9B, ITGB4, ADGRG1, LAMP5, ANLN, RPL29, RBM33, MKNK2, KIAA1549L, APOLD1, SLC44A1, RPL9, ZC3H11A, RHOB,
TUBB, TXNIP, RPS3, SLC22A17, TCF4, SOWAHA, TSC22D4, GABRB3, VIM, RPL37, SLC1A4, MAT2A, PLP1, PTGDS, RPL10, BRD4, PNISR, PDK4, CCP110, SYTL2, PTP4A2, H2AZ2, BAG3, CD22, CCDC3,
MTURN, CIT, SFPQ, ETNPPL, AP000769, TGM2, ARHGAP21, FAM171B, TTLL7, PRDX6, GJA1, MT-ND6, SYNPR, SPOCK1, NRSN1, MRTFB, NDRG1, HIP1R, RPS23, MYH9, PDE4DIP, ADIPOR2, PLOD1, MT3, HSPH1,
MTRNR2L12, TSPYL2, CRACDL, ALDH2, CBX5, FAM107B, CD59, BAIAP2, ITM2B, AGAP1, ATP2B4, RASSF4, LPAR1, RASD1, DNAJB1, SESN3, FKBP4, FARP1, C14orf132, FTL, SLC35E2B, HNRNPA3, STOM, GOLGA3, SCD5,
PBXIP1, HNRNPUL1, KIF1C, NCOA1, SEC14L1, IRF2BP2, ARNT2, RAB31, ACSS1, GLUL, AMER2, LRP3, MTRNR2L1, SGK1, KCNJ10, DOCK9, TP53BP2, WAC, EEF1D, SPEN, PEA15, CREBBP, AGT, ZNF664, SORBS1,
AJAP1, MAPK1, SPRED1, GNA12, TPT1, TYRO3, CERS1, CLK1, MARCKS, PLEKHB1, WFS1, MACF1, TNRC6B, SLC1A2, SLC14A1, SIK2, PPP1R1B, MXI1, SHTN1, EGLN1, DUSP8, RNF130, ITPKB, HSPA1B, SNTA1,
RPLP1, GTF2IP4, MLF2, SYN1, SLC25A18, HTRA1, TJP1, CRYAB, PTOV1, TOB2, MIR9-1HG, TRIO, IP6K2, CDK18, RPS18, GPM6A, RACK1, TNS3, PKP4, USP22, SOX9, PPP1R16B, JADE2, SRGAP3, SF3B1,
MPRIP, ANKRD40, LUC7L3, RAPGEF5, DAAM2, EEF1A1, H3-3A, RMND5A, SAFB2, ALDH1L1, NEO1, MICAL3, PCBP2, WNK1, ARGLU1, RPL4, CHGA, FLRT2, AEBP1, JUN, BCL6, PCDHGC3, TMED10, CSNK1E, TUBB2B,
DTNA, YBX1, BIN1, CNTFR, PDP1, BCR, PLEC, FBXO2, OGT, MTSS2, TRIM8, CLDND1, ITM2C, HSPB1, SLC6A1, TSPAN3, ALDH6A1, ERBIN, CHST1, FGF1, MT2A, PON2, PRODH, PRNP, CCDC6,
PKIA, NPTX1, FGFR1OP2, RPS2, SLAIN1, SHC3, AHCYL1, RPL18, NCDN, SDC4, DDAH1, RASD2, HP1BP3, GOLM1, POGZ, SUN2, APOE, FAM171A1, HNRNPH3, TSPYL1, SNRNP70, HNRNPC, SRRM2, HEPN1, MID1IP1,
LRP1, CAMKV, RPL5, CD81, GIT1, MCL1, ADD3, RXRA, FKBP1A, NCAM1, DDX17, BLCAP, CAMK2A, KMT2A, RPL3, AHSA1, ARHGAP5, SPP1, CDC42EP4, EFHD1, RPL13, RPS3A, JMJD6, FKBP5, HSPA2,
CHORDC1, PPM1K, KMT2D, LAMP2, RPS11, BCAN, ATN1, LRRC8A, TNS2, DDX39B, C2orf72, DNAJB2, FAM107A, CLMN, TEF, QKI, CTDSP2, GLUD1, RPL37A, MOBP, TMBIM6, PHLPP1, HNRNPH1, DAPK1, HNRNPA1,
ENC1, ZSCAN18, CADM1, CPNE6, ADARB2, RPS8, XPO1, RORB, SNPH, JUND, FLT1, HEXIM1, HERC2P2, ITPRID2, ACIN1, FRYL, PTPRZ1, ZMYND8, YWHAE, MLC1, CA2, PLPP3, TARDBP, ELK1, NPDC1,
CKB, PFKFB3, SF1, TSPAN7, HSPA5, HBB, NDRG2, NXF1, RPS24, MXD4, ADGRV1, DDX5, LRRC37A2, HIPK2, RPS6, KLHL2, HPCAL4, RPL34, SLC1A3, PLXNB3, MT-ND5, CABLES1, SASH1, APOD, SRSF11,
FLCN, MBP, CAPN2, ZEB2, NISCH, DPYSL2, KLF13, NTRK2, GFOD1, YY1, LENG8, PREX1, CDR1, EZR, UQCRB, ZHX3, TIMP3, NCOR2, HNRNPU, SLCO4A1, BBS2, LRP4, NR2F1, PDZD2, CASC3,
PRRC2B, AQP4, TUBB4B, RP5-1187M17, PPM1B, SRRT, NFASC, GPRC5B, MAP4K4, RAPGEF3, PTMA, RALGDS, RERE, KIF5B, CRTC1, B4GALNT4, GATM, ITPK1, NEUROD2, PTTG1IP, GPR37L1, HNRNPA2B1, CLIP1, COL5A3, HS6ST1,
HIF3A, AHNAK, DEPP1, TTYH1, VEGFA, RPL13A, KDM2A, CHD2, TMT1A, IP6K1, CST3, ATP1A2, TIAM2, RPS16, MT-ND4, ZCCHC24, SMG1, QDPR, C5orf63, GPM6B, NACC2

Down-regulated or lower (496):
PSMD2, SLC17A7, PSAP, SCN1B, NDRG3, RAB6B, PINK1, KIAA0513, IFITM3, NEFH, CHN1, MYH10, GABRD, PJA2, SMYD2, PPP2R2B, APLP2, ATP2A2, TPI1, FN1, CALM3, PTPA, SERPINI1, PEBP1, ABCA3,
NAPB, DYNC1H1, RTN4, TESPA1, AARS1, PTPRN, HDLBP, NUDT4, DNM1, IFI6, BEX3, NR4A1, MAPK10, TMOD2, BSCL2, YWHAZ, PTPRN2, KCNAB2, OLFM1, RAB3C, NSMF, EIF4G3, DDN, PAQR6, NDRG4,
CD99L2, CFL1, ATP6V1G2, WSB2, HSPA12A, MAPK8IP3, KCNC3, CHGB, DIRAS1, KCNA1, MT-ND1, PPIA, CLSTN3, GRINA, ATP5F1A, STXBP1, YWHAH, AKAP6, RAB6A, OXR1, SCN4B, EIF4A2, FASN, WBP2, KIF3C,
MOAP1, SV2B, SYT7, ADAM23, MFSD6, RTN3, APBB1, ARHGEF2, UCHL1, MAGED2, CHCHD2, KIFAP3, PAK1, RIMS3, VDAC1, COXFA4, CHRNB2, RCAN2, MAGED1, LGI3, APBA2, CAMKK2, NELL2, NDUFB8, LINGO1,
MAPK9, MADD, SARAF, DGKZ, FEZ1, APC, ATP6V1C1, ARF3, CA11, MT-ATP8, CALM2, RALB, NCALD, HCN2, CNTNAP2, VSNL1, DYNLL2, ARL6IP1, CALM1, APP, AGRN, NAPA, DBNDD2, HSP90AA1, SYNPO,
TF, GOT1, GABRB2, ATP1B1, RASGRF1, HSP90AB1, TUBG2, AP2M1, ANXA6, TLN2, FTH1, MTCH1, SULT4A1, TRIM37, GRIN1, SYT2, SCN8A, NAP1L5, ACTR2, RP11-777B9, NGRN, SNN, PGAM1, ILRUN, DNAJC5,
OSBPL1A, CADPS, ENSA, CREG2, KCNS1, PRDX5, ATP6V0D1, OAZ1, CBX6, VAMP1, PCSK2, NRSN2, CKMT1A, STMN3, DLG4, STX1B, RPL9P8, IQSEC3, NARS1, SYT5, GPI, CPLX1, TUBB3, CKMT1B, GDA,
EPHB6, GRIN2A, AK5, FABP3, SNAP91, SV2C, KCNQ3, SYNGR1, ESYT1, NRXN3, CHRM1, MT-ND3, ATP5F1B, YARS1, GDI1, TPPP, PAFAH1B1, TTC3, INPP5F, SORL1, ALDOC, INF2, PFKP, CCNI, GNB1,
IQSEC1, ITGB1BP1, RBFOX1, BAP1, SLC39A10, MTATP6P1, CACNG8, USP5, NREP, TUBA1B, STX1A, KIF5C, OAS3, ATP1A3, UQCRC2, OGDHL, ZC3H7B, SERINC3, MT-CO3, GUK1, ENO2, SEZ6L2, ATP2B1, EPB41L3, INA,
MX1, SCN2B, CAMK2G, MDH1, AP2B1, ATXN7L3, PNKD, ACLY, BHLHE40, GRIA3, PFKM, KIF1A, NPTN, HLA-C, CAPNS1, ATP9A, SCAMP5, VSTM2L, MEF2C, CHL1, SHFL, CAP2, CABP1, DHCR24, COX4I1,
IRF9, TMEM130, COL6A1, HERC6, PRDX2, PKM, TLE5, EPDR1, MORF4L1, MT-ND2, MT-ATP6, LDHB, PPP3R1, NRCAM, SYT1, ATP6V0E2, DNAJC6, GABRG2, ATP6AP2, NBL1, RTN1, PRUNE2, CADM3, CNTNAP1, SYT11,
SMIM10L2A, SPTBN2, ARPP19, CDC37, PIN1, COX6A1, B2M, PITPNA, PLD3, STAU2, FOS, SVOP, KCNA2, SEZ6L, HK1, PSD, MGLL, ATP1A1, KIFC2, ATP5MC3, RNF157, RPH3A, YWHAB, MAP1A, NEFL,
PREPL, C11orf87, CDK5R2, PRKCB, EGR1, ADAM11, HLA-A, ALDOA, CTSD, HMGCS1, REEP5, ADAR, RAP1GAP, EEF2, ATP6V0C, LDHA, SNAP25, SGTB, NRGN, DOC2A, GALNT17, ATP6V0A1, PPP2R1A, CLTC, OAS1,
MDH2, REEP2, STMN2, KLHDC3, TUBB2A, DGCR5, PRKCG, STMN4, ATP6AP1, MAP1B, RGS4, IFIT1, UQCRC1, IFIT3, HINT1, PCMT1, MTND1P23, SNCG, ASPNAT, TUBA1A, STAC2, CLSTN2, MT-CYB, L1CAM, CPLX2,
PHF24, HLA-B, SLC25A23, CAMK1D, ITPR1, CDK14, DYNC1I1, FBXL16, CYCS, GAS7, ATCAY, DBNDD1, PCP4, NGEF, SCG5, FAIM2, ADGRB2, GABARAPL1, RUNDC3A, MAG, DSTN, MLLT11, SPTAN1, PRRT2, FAM131B,
SLC6A17, RAB3A, THY1, CYFIP2, IFI44L, PGK1, VAMP2, GPC1, LGALS1, CDK16, ATP6V1E1, PRKAR1B, NRN1, MYO5A, CRYM, ATP6V1B2, ELMO1, NSF, SLC24A2, AP2A1, EHD3, TMX4, FBXW7, CLSTN1, SLC30A3,
SV2A, AHNAK2, HLA-E, SELENOW, DCTN1, PPP2R2C, PSMC3, ATP13A2, STMN1, SNRPN, EEF1A2, GHITM, CAMTA2, PNMA3, GAPDH, GABBR2, C1orf115, UNC13A, AL049829, DCLK1, PHYHIP, CLIP3, ANK2, BASP1, CSDE1,
IDI1, CEND1, ACACA, GNAS, GAP43, CBLN2, PLCB1, ATP6V1A, DUSP3, HAPLN4, CA10, SCN3B, DIRAS2, LYNX1, CCK, PNMA8B, CARNS1, MAP2, ISG15, GPRASP1, SH3GLB2, STAT1, ATP2B2, RETREG2, PI4KA,
UGP2, GNG3, YWHAG, NACAD, OPCML, IDS, SERINC1, NDUFV1, KCNQ2, KLC2, FBXO9, DLGAP1, ACO2, CNP, NFE2L1, CACNG3, HSPA8, SARS1, S100B, SPRYD3, TMSB4X, SYT4, HMGCR, SKP1, SCN1A,
PDZD4, TMSB10, EIF3C, MTND2P28, SPARCL1, LMO4, AGAP2, LIMK1, YWHAQ, SDHA, MXRA7, SNX10, NSG1, ADCY1, PTK2B, RNF187, NEFM, NDFIP1, PACSIN1, SYP, PFN2
